# CPC011 HT29 6H-diphenylcyclopropenone-10.0

Organism: Homo sapiens
Source: Enrichr library LINCS L1000 Chem Pert
Set type: genes differentially expressed after treatment with a drug or compound
Resource: https://clue.io/

Up-regulated or higher (26):
B3GALT1, BBS4, GJB5, AGPAT2, AMZ2, ATP6V1E1, LYRM1, ICAM3, ERLIN1, UTP25, EML3, DBH, TMEM258, POLD4, CFLAR, CDHR1, FN1, GPC1, PTK2B, APEH, EDEM3, SH3BP5, CEP97, AGRN, ADRA1A,
SMC1A

Down-regulated or lower (12):
ANAPC5, AURKA, BAIAP3, BTBD7, CCKBR, CRB1, CRK, CTSE, L1CAM, NPAS1, PLEKHH3, TBC1D1
